Gene list: CPC006 HCC515 6H-BRD-K31342827-12.12
Species: Homo sapiens
Database: Enrichr library LINCS L1000 Chem Pert
Set type: genes differentially expressed after treatment with a drug or compound
Resource: https://clue.io/

Up-regulated or higher (49):
- ADCY2 (adenylate cyclase 2)
- ALG8 (ALG8 alpha-1,3-glucosyltransferase)
- AMDHD2 (amidohydrolase domain containing 2)
- ANXA11 (annexin A11)
- AP1S1 (adaptor related protein complex 1 subunit sigma 1)
- APMAP (adipocyte plasma membrane associated protein)
- ARHGAP11A (Rho GTPase activating protein 11A)
- ARHGAP28 (Rho GTPase activating protein 28)
- ASRGL1 (asparaginase and isoaspartyl peptidase 1)
- ATF4 (activating transcription factor 4)
- ATP5PF (ATP synthase peripheral stalk subunit F6)
- ATP5PO (ATP synthase peripheral stalk subunit OSCP)
- BATF (basic leucine zipper ATF-like transcription factor)
- BCL7A (BAF chromatin remodeling complex subunit BCL7A)
- BTF3P11 (basic transcription factor 3 pseudogene 11)
- CA12 (carbonic anhydrase 12)
- CACNG4 (calcium voltage-gated channel auxiliary subunit gamma 4)
- CACNG5 (calcium voltage-gated channel auxiliary subunit gamma 5)
- CBFA2T2 (CBFA2/RUNX1 partner transcriptional co-repressor 2)
- CDC14B (cell division cycle 14B)
- CDC40 (cell division cycle 40)
- CELSR3 (cadherin EGF LAG seven-pass G-type receptor 3)
- CRISP1 (cysteine rich secretory protein 1)
- DHRS12 (dehydrogenase/reductase 12)
- DOC2A (double C2 domain alpha)
- DSG2 (desmoglein 2)
- ENPP1 (ectonucleotide pyrophosphatase/phosphodiesterase 1)
- EP400 (E1A binding protein p400)
- EPPK1 (epiplakin 1)
- ETV5 (ETS variant transcription factor 5)
- FGF5 (fibroblast growth factor 5)
- GLP2R (glucagon like peptide 2 receptor)
- HLA-DRA (major histocompatibility complex, class II, DR alpha)
- HOMER2 (homer scaffold protein 2)
- IFNGR1 (interferon gamma receptor 1)
- ITGA7 (integrin subunit alpha 7)
- ITGB4 (integrin subunit beta 4)
- MNAT1 (MNAT1 component of CDK activating kinase)
- NOP14-AS1 (NOP14 antisense RNA 1)
- NOTCH1 (notch receptor 1)
- OSBPL3 (oxysterol binding protein like 3)
- PROM1 (prominin 1)
- PTGDR (prostaglandin D2 receptor)
- SEC22B (SEC22 homolog B, vesicle trafficking protein)
- SH3BP5 (SH3 domain binding protein 5)
- THAP11 (THAP domain containing 11)
- TMEM230 (transmembrane protein 230)
- TNS4 (tensin 4)
- UTP14A (UTP14A small subunit processome component)

Down-regulated or lower (72):
- ADAMTS2 (ADAM metallopeptidase with thrombospondin type 1 motif 2)
- ADAR (adenosine deaminase RNA specific)
- ADGRB3 (adhesion G protein-coupled receptor B3)
- ADIPOR2 (adiponectin receptor 2)
- AHCYL2 (adenosylhomocysteinase like 2)
- AIF1 (allograft inflammatory factor 1)
- AKT2 (AKT serine/threonine kinase 2)
- ANKRD10 (ankyrin repeat domain 10)
- ANKRD12 (ankyrin repeat domain 12)
- API5 (apoptosis inhibitor 5)
- APLP2 (amyloid beta precursor like protein 2)
- APOA1 (apolipoprotein A1)
- ARF4 (ARF GTPase 4)
- ARG2 (arginase 2)
- ARHGDIA (Rho GDP dissociation inhibitor alpha)
- B4GALT7 (beta-1,4-galactosyltransferase 7)
- C2CD2 (C2 calcium dependent domain containing 2)
- CALU (calumenin)
- CCKBR (cholecystokinin B receptor)
- CD164 (CD164 molecule)
- CFH (complement factor H)
- CGGBP1 (CGG triplet repeat binding protein 1)
- CHL1 (cell adhesion molecule L1 like)
- CLEC1B (C-type lectin domain family 1 member B)
- CLN8 (CLN8 transmembrane ER and ERGIC protein)
- CLU (clusterin)
- CNOT3 (CCR4-NOT transcription complex subunit 3)
- CNOT8 (CCR4-NOT transcription complex subunit 8)
- COPS8 (COP9 signalosome subunit 8)
- COX7A2 (cytochrome c oxidase subunit 7A2)
- CRYGC (crystallin gamma C)
- CYB561 (cytochrome b561)
- CYTH1 (cytohesin 1)
- DMAC2 (distal membrane arm assembly component 2)
- DMPK (DM1 protein kinase)
- DNAH3 (dynein axonemal heavy chain 3)
- DPM2 (dolichyl-phosphate mannosyltransferase subunit 2, regulatory)
- DUSP7 (dual specificity phosphatase 7)
- ERAP1 (endoplasmic reticulum aminopeptidase 1)
- ESR1 (estrogen receptor 1)
- FGFR2 (fibroblast growth factor receptor 2)
- GAR1 (GAR1 ribonucleoprotein)
- GPATCH3 (G-patch domain containing 3)
- GRIN1 (glutamate ionotropic receptor NMDA type subunit 1)
- HFE (homeostatic iron regulator)
- IFI44L (interferon induced protein 44 like)
- IFRD1 (interferon related developmental regulator 1)
- INPP5D (inositol polyphosphate-5-phosphatase D)
- IPO9 (importin 9)
- KIF22 (kinesin family member 22)
- KRT4 (keratin 4)
- KRT5 (keratin 5)
- LSR (lipolysis stimulated lipoprotein receptor)
- MBD3 (methyl-CpG binding domain protein 3)
- MTCL1 (microtubule crosslinking factor 1)
- NPHP4 (nephrocystin 4)
- PAGR1 (PAXIP1 associated glutamate rich protein 1)
- PCM1 (pericentriolar material 1)
- PIK3R3 (phosphoinositide-3-kinase regulatory subunit 3)
- PKP3 (plakophilin 3)
- PLEKHH3 (pleckstrin homology, MyTH4 and FERM domain containing H3)
- PSORS1C2 (psoriasis susceptibility 1 candidate 2)
- RABL6 (RAB, member RAS oncogene family like 6)
- SMYD3 (SET and MYND domain containing 3)
- SNHG20 (small nucleolar RNA host gene 20)
- SPACA9 (sperm acrosome associated 9)
- SYNGR3 (synaptogyrin 3)
- SYNRG (synergin gamma)
- TJAP1 (tight junction associated protein 1)
- WASF3 (WASP family member 3)
- WASHC3 (WASH complex subunit 3)
- ZNF174 (zinc finger protein 174)
